OR5W2 knockdown 96h HT29
Homo sapiens, Enrichr library L1000 Kinase and GPCR Perturbations

Set type: genes differentially expressed after knockdown, knockout, mutation or overexpression of the named gene
Resource: https://clue.io/

Up-regulated or higher (300):
RNF19B, NR5A1, FAM224A, CCDC134, WTAP, ST3GAL2, ZKSCAN5, NEIL1, CELSR3, ADGRG3, BHLHE41, LUZP1, ING4, FCAR, PHACTR4, HPCAL1, HTRA2, KRT16, CORIN, GGPS1, HACL2, SLC26A4, DCLK2, CRYBG2, DHRS7B,
MT1HL1, GRIN1, ZKSCAN1, FXR1, PSMD11, PRR14, SLC6A5, MT1G, ZNF287, SNX10, ADRA2B, TEAD4, MAPRE3, CYBC1, AGFG1, GAD1, HLX, RAP1GAP, MCFD2, CACNB4, TF, PCGF1, KCNH4, SYK, SLC16A10,
ACADL, CUL5, BLK, TREH, CACNA1I, KIFC3, OLAH, C14orf93, NEUROG3, CACNG2, USP49, ANKRD36BP2, MAMLD1, DKFZP434C153, RRP8, MFGE8, KRT5, IFT20, TRIM62, PADI4, ADRM1, TAF9, KCNJ9, RAB2A, EPPIN,
MGAT5, LMCD1, TAPBP, BCAR3, ZSCAN32, RXRG, HECA, HARS2, RRH, BRD4, REG1B, MEPE, NOP2, EDA, RGS16, MYL4, WDCP, ASB1, DVL2, SPRED2, KCTD7, SHARPIN, DDX23, ACAD8, TAF1C,
ADCY9, MARCHF3, HTR6, PAK5, RITA1, KRTAP5-9, CIB1, SRSF8, PKD1L1-AS1, MOB3B, TPCN1, GAPDH, PPCS, GALR1, ZBTB6, TPT1P8, CNPY3, SLC11A1, SOX14, FOXD2, TTLL12, LRTM1, RORA, PRO2012, SOAT2,
PPID, TNFRSF8, ASTN1, DNAJC12, LINC01587, OR3A2, SATB2, SERPIND1, MCOLN3, ACAD10, CDHR2, EXTL1, CARD9, VPS37B, PHF24, PPAN, VAMP8, STAM2, LDHC, S100G, NOX3, ETV3, MYT1, UNC13A, CYRIB,
GPR17, CPEB3, DKK2, TMEM51, MAP2, RPL10, ZC3H3, LOC100507619, TIAM1, GRIA3, CDKL1, TNP1, CAPN5, VPS11, MRM1, RNF121, CRYBB2P1, ADAMTS5, SNIP1, ABCA7, XKR8, LZTS1, BHLHE40, PRPF3, CLCN7,
AFM, PPEF2, TWNK, SCUBE3, LRP1B, C2, LCOR, PCSK2, ENO1, BCAM, UBE2W, CAMK2A, PIN4, KLRC3, ST3GAL5, CSNK2A1, OCLM, PNPLA6, RPS15, NMU, NUDT7, NADK, ACTR5, APOL5, SMIM2,
CD58, AVPI1, PDE3A, RIPOR1, CDKL2, GFER, TAS2R16, GMPPA, PTPRN2, HMGN4, MAP2K5, SPR, PRSS12, SULT1A1, ABCB11, RPS2P45, HECTD3, USP25, GRIK4, CD3G, ZFHX2, FGF21, MOCS1, TRPV1, ZNF701,
PPFIBP2, RIOK3, NUDT13, ZNF3, DNAJC8, KIAA0087, MSI1, REXO4, SCRN3, AGAP2, PCDHGA9, BABAM1, UBXN6, KLRK1, LTB4R2, PDXK, RBCK1, CR1, PSME2, TUBB1, GPR68, UAP1L1, CD300C, CCDC33, SLC2A4,
HEXA, SEMA4C, C3orf36, CD63, TINF2, SYT12, CACTIN, PFKL, NSFL1C, MCOLN1, SLC9A5, APOBEC3B, NPAS2, TCN2, PIM2, SH2D3C, FAM131B, LOC145678, PPP6R2, TNKS2, FYN, MMP17, INPPL1, LOC729164, SLC2A6,
B4GALT7, CLTA, CDYL, POU6F2, RHOBTB2, IL9, VPS50, CYP27A1, EBNA1BP2, TNFAIP2, POLR3E, IFNA10, TAOK2, GABARAPL3, NYX, RBMXL2, TMED9, TMOD2, DHX16, ORM1, GBX2, GPNMB, CCDC30, MYO1C, HPCAL4

Down-regulated or lower (300):
POPDC2 EIF3A TMEM115 CROCC ZSWIM1 YIPF5 MCPH1 TEX10 SMG6 DLEC1 ATF5 USP47 TECPR2 GABPB1-IT1 UBA6 COPA TRIP13 MRM2 GOLGA2P5 PRODH2 LAMB2 FAM168B SLC12A4 DMXL1 MEX3D
PDX1 TBX2 CRACDL PPP1R3D SUZ12 TBC1D29P KSR1 CFAP74 KPNA1 ABHD18 ZMYM4 RAB27B BACE1 GALR3 WDR5B MAP3K9 MUC3A TONSL DERA ATP5PF FOXL1 SLC18A3 CHRNA2 GPSM3 NAV3
SREK1IP1 MARCKS KRT35 PDPR PHLDB1 SSPN CENPN ITPR2 ACAT1 PLOD2 ZC3H13 TEX13B ANXA9 NEDD4L GPR27 NKX2-8 ABCB4 PTS TNNI3K RPS3 CHD9 RAB3GAP1 IDUA CEP250 AGER
CLTC TAF1A MAD2L1 PRDM12 TMEM50A ZNF79 HADH KLHL35 NUP160 MTDH PAM IPO4 CDH17 FTSJ1 NEMP1 LAMA2 SPTBN1 ZNF273 SLC38A12 STK25 CD180 NGFR RPGR SPATA31C2 ZNHIT6
CDC5L RIF1 INPP5E RGS9 IRS4 GIPR ASTE1 CAB39L MAP3K10 ARHGEF5 IGHG1 PTGER3 LHFPL6 DUX4L8 TMEM8B IRF6 RPN1 SCAND2P SLC66A3 EID1 ACRV1 PPIA SLC9A7 TRRAP SGK2
ADIPOR2 PCDHA5 SIGMAR1 POLR2L PAX1 NIN PRDM11 ERLIN2 PSME3 POLR2J4 MAST2 ABHD10 RPS29 GAN AVPR1B ARHGAP45 MRPL48 GRAP2 RFXAP RPL19 MRE11 H2BC15 RPS19 CNOT1 HGH1
HAUS2 ADPRH RPS20 BAG4 RGS3 CRCP RPS16 CPSF1 CDCA3 GNB1L EIF4G2 ZNF587 RPLP0 YES1 DCLRE1B ADCY6 EPN3 NR2F6 ZNF460 PCDHB1 H2BC11 YAF2 NALF2 COPS7B SEC14L1
TMEM9B JPT2 PCLO ADGRG1 MTNR1B ACYP1 STX6 KCNJ5 DEAF1 GRIN2C PNLIP KIN APBB1 FNTB HCFC1 BIN3-IT1 SH3PXD2A TPT1 OSGEP NIPAL2 TAF7L PBRM1 TBC1D12 SMAD6 RASAL1
DHX34 LOC100130331 SAMD4B CFHR2 DIABLO B4GALT6 ADCY1 TFPI2 TM2D1 CRYGC HES2 ATP7A TUBGCP5 BUB1 NDUFA7 ZNRF4 SERTAD2 TMPRSS5 MAST4 SCAMP1 GTPBP4 SLC7A10 FGF7 AVIL DCHS2
KCND1 EXOSC5 TUBG2 BET1L CD209 SMYD2 ELP5 SEMA3D TLR6 OS9 IL15 MBTPS2 SLC9A1 KCNC4 PCDHA2 IFT56 NUP37 SH3YL1 H2AZ1 H2BC13 PKP3 ADAMTSL2 CLEC4M PSG9 MED7
SNX3 ARL3 CHTOP ACTR10 GAST SPP2 SNHG20 EXTL2 EPHA5 HIVEP1 ZFP37 MYL12A CYP2D6 MTHFR DLK2 YY2 FER1L4 CLMN DGKQ ZW10 KIF11 NUDCD3 TNIP1 MRPL44 HIPK3
ESRRB CTDSP2 HNRNPH1 VPS4B VSX1 USP11 RIGI LMF2 STRAP GNAI3 PLEC ACTMAP HARS1 KRT9 PDGFB MTMR9 CYP2R1 SKIC3 KANSL3 TEDAR MDM2 CLCNKB BRCA2 MTMR8 CAPN10
